Organism: Mus musculus
Source: Enrichr library HDSigDB Mouse 2021
Set type: gene signatures collected for Huntington's disease research
Resource: https://www.hdinhd.org/

Genes (32):
Bsg, C1qa, Ccl3, Ccl4, Ccr7, Cd300a, Cd83, Ch25h, Cxcl16, Gdf15, Gna15, Gpr84, Hck, Il1b, Irf5, Irf8, Lrrc25, Ncf1, Osm, P2ry6, Pla2g15, Plau, Pltp, Ptafr, Sash3,
Selplg, Slamf8, Spi1, Tlr2, Tmem119, Tmem273, Tnf

Set: Microglia-enriched Genes In Mouse Cortex PMID25186741
Study: PMID:25186741
